BD-29-IQ20_0.1uM
Homo sapiens, Harmonizome dataset NIBR DRUG-seq U2OS MoA Box Gene Expression Profiles

Dose=0.1uM, Tyrphostin AG 555, CDK2 Inhibitors;Tyrosine Kinase Inhibitors targeting CDK2 (Novartis, 5328770)

Link: https://pubchem.ncbi.nlm.nih.gov/compound/5328770
Set type: drug perturbation
Association: gene-drug perturbation associations by differential expression of gene following drug perturbation
Measurement: gene expression by RNA-seq

Increased expression (2):
PPDPF, STOML2

Decreased expression (10):
- WDR59 (WD repeat domain 59)
- HIRA (histone cell cycle regulator)
- LRSAM1 (leucine rich repeat and sterile alpha motif containing 1)
- STX3 (syntaxin 3)
- ATP6V1D (ATPase H+ transporting V1 subunit D)
- NSMCE3 (NSE3 component of SMC5/6 complex)
- WSB1 (WD repeat and SOCS box containing 1)
- PDLIM5 (PDZ and LIM domain 5)
- BOD1 (biorientation of chromosomes in cell division 1)
- CGRRF1 (cell growth regulator with ring finger domain 1)
